Organism: Homo sapiens
Source: Enrichr library LINCS L1000 Chem Pert
Set type: genes differentially expressed after treatment with a drug or compound
Resource: https://clue.io/

Up-regulated or higher (48):
- ABCC3 (ATP binding cassette subfamily C member 3)
- ADRA1A (adrenoceptor alpha 1A)
- ALMS1 (ALMS1 centrosome and basal body associated protein)
- APMAP (adipocyte plasma membrane associated protein)
- ARID5B (AT-rich interaction domain 5B)
- C11orf71 (chromosome 11 open reading frame 71)
- CALU (calumenin)
- CBLL1 (Cbl proto-oncogene like 1)
- CCDC81 (coiled-coil domain containing 81)
- CCNC (cyclin C)
- CGA (glycoprotein hormones, alpha polypeptide)
- CHD3 (chromodomain helicase DNA binding protein 3)
- CMAS (cytidine monophosphate N-acetylneuraminic acid synthetase)
- CNOT8 (CCR4-NOT transcription complex subunit 8)
- CORO1A (coronin 1A)
- COX5A (cytochrome c oxidase subunit 5A)
- COX7A2 (cytochrome c oxidase subunit 7A2)
- COX7B (cytochrome c oxidase subunit 7B)
- DHRS2 (dehydrogenase/reductase 2)
- DLGAP4 (DLG associated protein 4)
- DNTTIP2 (deoxynucleotidyltransferase terminal interacting protein 2)
- DPYD (dihydropyrimidine dehydrogenase)
- DSP (desmoplakin)
- EBP (EBP cholestenol delta-isomerase)
- ELK4 (ETS transcription factor ELK4)
- ELOC (elongin C)
- GABBR2 (gamma-aminobutyric acid type B receptor subunit 2)
- GNA11 (G protein subunit alpha 11)
- GOLGA1 (golgin A1)
- GORASP2 (golgi reassembly stacking protein 2)
- HBS1L (HBS1 like translational GTPase)
- HHEX (hematopoietically expressed homeobox)
- IDH2 (isocitrate dehydrogenase (NADP(+)) 2)
- ISL1 (ISL LIM homeobox 1)
- ITGA8 (integrin subunit alpha 8)
- ITGB4 (integrin subunit beta 4)
- KCNK5 (potassium two pore domain channel subfamily K member 5)
- KLHL20 (kelch like family member 20)
- LSM14A (LSM14A mRNA processing body assembly factor)
- MAN2B1 (mannosidase alpha class 2B member 1)
- NFIB (nuclear factor I B)
- NPR2 (natriuretic peptide receptor 2)
- PTK2B (protein tyrosine kinase 2 beta)
- RGS2 (regulator of G protein signaling 2)
- RPA3 (replication protein A3)
- SLC25A46 (solute carrier family 25 member 46)
- TMEM97 (transmembrane protein 97)
- VDAC1 (voltage dependent anion channel 1)

Down-regulated or lower (45):
ABCG1, ACAA1, ACAA2, ACSBG1, ADAM23, AKR1A1, ALG12, AMACR, AMIGO2, ARHGAP19, ARHGAP25, ASMTL, ATXN10, BCAT2, BHLHE40, CA4, CCDC144A, CDC40, DNAJB4, FAM149B1, FAM153A, FKBP4, HDAC6, HLA-DMA, HLA-DRA,
HTR5A, IMPG1, KDM3A, LINC01565, MICALL1, NALF1, PHKG2, PLS1, PRAF2, PRPF18, PSMA2, RBM6, SESN1, SH3BP5, SMNDC1, TBP, TRPV6, WSB1, ZNF148, ZNF821

Gene list: CPC014 HA1E 6H-axon1408-10.0
